Gene list: SELENOF
Species: Homo sapiens
Database: Harmonizome dataset CM4AI KOLF21J CRISPRi Gene Perturbation Atlas
Description: selenoprotein F (NCBI Entrez Gene Database, 9403)
Set type: gene perturbation
Association: gene-gene perturbation associations by differential expression of gene A following perturbation of gene B
Measurement: gene expression by RNA-seq

Increased expression (256):
MXRA5, APBB1IP, LSMEM1, MAGED4, GABRA6, TUBA3D, ZNF274, SLCO2B1, SLC26A4, USH1G, VXN, AKR7L, ATP1A4, REEP1, KLK12, SPMAP1, DRD2, IFI35, RTN4RL1, DMRTC1, C6orf118, PGM5, KCNA2, RGS8, HBM,
B3GNT8, LCN15, RFPL3, TRIM31, STRA8, SLC28A2, FMOD, TDRD9, DEFB124, IL2RB, TRPV6, GUCY2F, PODXL2, DUSP9, GALNT5, DDC, SERPINC1, DNAH8, SPATS1, PF4V1, TEX35, PSMA8, ASCL1, IRX1, ISLR2,
FFAR1, ITIH2, TMEM132C, BTBD19, METTL21C, CYP4B1, MEIG1, AMPD1, PTH1R, TRIM74, CAPN8, CKM, PRDM7, GHSR, OR7C1, AMBP, FAM131C, TLE6, PTPRC, ANXA13, CBLN3, UROC1, C7, UTS2, ABCB11,
S100B, MYOT, ROPN1, UACA, NDP, PRKAG3, SLC22A16, GPR37L1, PON1, RAB36, TKTL1, HBA1, OR2J2, SLC15A5, DMRTC1B, CAMP, RSPH6A, GCSAM, SLC6A18, LY86, GATA3, SLC6A1, VTN, USP26, LIPH,
ARL14EPL, LRG1, SYTL5, EMX2, RGCC, CIMAP1B, ADAMTSL4-AS2, SIAH3, FAM240C, TTC16, IGF2, KLK6, CYP26B1, KISS1, KCNN4, MKRN3, SLC6A17, HAVCR1, F2RL2, FYB2, MAB21L3, TTC9B, PCDHGA7, KLK4, PROZ,
TBX1, LRTM3, CNGB1, EVI2A, SRD5A2, LOC124903317, PDK4, LRRC24, GSDMA, C1orf105, LGALS12, SH2D1B, ZC3H11D, GABRR1, ITGB7, SLC17A8, TF, SPEGNB, ANKRD53, PIP, AQP4, DUOX2, LORICRIN, OR1B1, CCDC198,
PLAAT2, PLA2G4D, AJM1, C10orf120, IL17REL, CATSPERZ, PRSS55, EREG, PRSS57, GYS2, AQP10, GH2, AMER3, EPO, FAM25G, SLC51B, ANKRD33, CHCT1, DNAAF6, ERICH3, MEIOSIN, OXGR1, CEBPE, POF1B, EFCAB6,
CPHXL, CXCR4, DNAJB13, RAB11FIP1, CSF1, APOA1, GALNT7, ZSWIM5, EIF1AD, RHEBL1, CHIC1, CYGB, HPD, SAMD12, SOWAHC, CASD1, TRIM3, PRKCH, GLTP, POLD3, NOL6, RFC3, ITM2A, DCST1, SERPINI2,
TMC4, RNF212B, GMNN, CNGB3, IGSF11, BAHD1, MTA3, BBS2, CHST6, ADCY10, VSIG10L, TEDC1, PLIN5, EMILIN1, GGTA1, PPP1R12B, CFDP1, ZNF664-RFLNA, HAUS6, TRPM1, SGSM3, RFX4, ZFP92, PABPC1L2A, GLRB,
ST6GALNAC5, CYB5R2, BDH1, SUMF2, CSDE1, TMEM190, GOT2, IDE, PRDM10, ARHGAP26, SEMA6D, ATE1, FNIP1, ZNF83, ACTMAP, CCZ1, GRAMD1B, ABHD17C, ANKHD1, ZC3H7B, ZNF704, LDLR, SPATA1, TMEM232, TRAPPC5,
ZMYND19, SH3BP4, DNAL4, TRPC4, DPH6, PNPLA7

Decreased expression (99):
KLF9 IDUA CCR10 DNAH2 PRH1-TAS2R14 SLC15A1 THBS3 RANBP3L WDR88 MLLT1 SELENOF ASRGL1 ZNF687 POTEI FXYD3 ATP5MGL CARMIL3 ALX4 RASD1 GTF2A1L ARSI MUSK MAGIX CFAP73 HTR1E
GDPD3 TMEM204 SERPINB4 CGB7 SIDT1 ADAM8 BCO1 DXO C22orf15 ASNS KLB TMEM253 NCR1 DYNC1LI1 GLIS3 SLC16A2 KRIT1 GPM6B KHDRBS3 DMC1 RPS27L MTA2 SH2B3 AFAP1L1 POM121L2
DMAC1 ITGA7 RUNX1 POLR2D PIGQ FOSL2 STK11 NIPSNAP1 FLII FTSJ3 CDA VAT1 IFI30 ARL2BP MPP7 KLHL3 JPH3 ILDR2 ADPRH IER2 GSTP1 HCFC1R1 WIPF2 CLCN3 CAPZA2
PON2 MOCS3 ZNF24 UNK PDE4B SRSF7 RAD50 IGF2BP2 EIF1B SNRNP27 TERF2IP PIK3R2 YTHDF2 FAM204A LHX8 IQCC ALOX15 STX17 TMEM209 GRIK4 QPCT INTS11 LAD1 NXT1
